Organism: Mus musculus
Source: Enrichr library RNAseq Automatic GEO Signatures Mouse
Set type: genes differentially expressed between conditions of a GEO RNA-seq study

Up-regulated or higher (250):
5730507C01Rik, Abcb10, Abl2, Acot7, Adam8, Adarb2, Afdn, Ankrd52, Anln, Anxa11, Arg1, Arhgap11a, Asf1b, Atad5, Atp6v0a2, Aurka, Aurkb, B4galnt2, B4galnt3, Bard1, BC005561, Birc5, Brca2, Bub1, Bub1b,
Cask, Cbx5, Ccna2, Ccnb1, Ccnd1, Cd44, Cd59b, Cdc45, Cdca2, Cdk1, Cdk6, Cenpf, Cep55, Cfap53, Cgnl1, Chaf1a, Chaf1b, Chtf18, Ckap2l, Cldn12, Clmb, Cmah, Cobl, Cpa4, Cyrib,
Dbf4, Ddah1, Ddias, Depdc1a, Dhcr24, Dhcr7, Dhfr, Dhrs7, Diaph3, Dlat, Dlgap5, Dock9, Dtl, Dusp5, Dusp9, Dut, E2f1, E2f8, Ect2, Eif4a-ps4, Emp1, Epha2, Ergic1, Etv5, Exo1,
Faim2, Fam174b, Fanca, Fancd2, Faxc, Fbxo48, Fignl1, Flnc, Foxk2, Foxm1, Galnt10, Gchfr, Gen1, Gfm2, Gm13394, Gm15459, Gm2223, Gm26992, Gm7336, Gm7902, Gm8355, Gm9847, Gm9892, Gpd2, Grpel2,
Gtse1, Hbegf, Hebp1, Hells, Hmga1, Hmmr, Homer2, Hsp90aa1, Hsph1, Hycc1, Il1rap, Ildr1, Ipo7, Iqgap3, Itga3, Itsn2, Kif18b, Kif20a, Kif20b, Kif23, Kifc1, Klhdc4, Klk6, Klk7, Kmt5a,
Knl1, Knstrn, Kntc1, Krcc1, Lasp1, Lcor, Ldlr, Lig1, Lmnb1, Lrrc8b, Mal, Man2a1, Map3k9, Mastl, Mblac2, Mcm10, Mcm2, Mcm3, Mcm4, Mcm5, Mcm6, Mcm8, Med14, Metrn, Mfhas1,
Mmp24, Mms22l, Morc4, Msln, Mslnl, Myadm, Myo1c, Nasp, Ndufaf6, Nek2, Nol4l, Nopchap1, Nsd2, Nuf2, Odc1, Opn3, Orc1, Pard6b, Parp1, Pbk, Pcnx4, Pctp, Pfdn1, Phactr1, Pif1,
Pip4k2b, Plk1, Plk3, Plxna1, Pola1, Pole, Ppif, Prc1, Prr11, Prrg4, Psrc1, Pstpip2, Pvr, Rab11fip5, Racgap1, Rad54b, Rbl1, Rhobtb3, Rock2, Rps27l, Rptor, Rrm1, Rrm2, Samd12, Scn5a,
Senp1, Senp5, Sgo1, Shtn1, Sipa1l1, Sipa1l3, Skp2, Slco1a5, Slco2a1, Slfn9, Smc2, Smurf2, Sorbs2, Spag5, Stmn1, Sybu, Tacc3, Tead4, Thnsl1, Ticrr, Tk1, Tlr3, Tmem245, Top2a, Topbp1,
Lcp1, Tpm1, Tpx2, Tslp, Tspan5, Ttk, Tubb2a, Uhrf1, Ulbp1, Usp24, Blm, Wnk1, Wnk2, Wnt7b, Wwc2, Xpo4, Rad51, Zbtb38, Zfand4, Zfhx3, Zfp281, Zfp462, Zfp7, Zgrf1, Zranb3

Down-regulated or lower (250):
a Abca8a Ackr4 Acsf2 Adamtsl5 Adcy4 Adcy7 Adgrf5 Agpat4 Angpt2 Angptl4 Anxa8 Apobec1 Apod Apoe Arap3 Arhgap31 Arl4d Asb4 Atoh8 Atp8b2 Atraid B3gnt9 B4galt5 BC029214
Bcl2l11 Bcl6b Bmal2 Bmp2 Bmpr1b C1qtnf9 C1s1 Cacna1h Calcrl Calhm2 Casp4 Cavin3 Cd34 Cdh5 Cerk Chst1 Clec14a Clec2e Clic5 Clip4 Col13a1 Col17a1 Col4a1 Col4a2 Colec12
Csf2rb Csf2rb2 Ctla2a Ctsf Ctsk Cttnbp2 Cxcl12 Cxcr4 Cxxc1 Cygb Cyp2j6 Dchs1 Ddi2 Depp1 Dhrs3 Dkk3 Dlg2 Dlx5 Crp Dnm3 Ebf2 Ece1 Ecscr Ednra Efna1
Efr3b Egfl7 Egfl8 Egr1 Ehbp1l1 Ehd3 Ephb2 Ephb6 Erg Esm1 Eva1a Fam13c Fam43a Fcgrt Fgd5 Filip1 Fmo2 Fxyd2 Gabbr1 Galnt15 Gapdh Gdnf Gdpd3 Gimap4 Gimap6
Gjc1 Glul Gm12070 Gm13889 Gm14760 Gm16485 Gm16574 Gm18537 Gm6158 GM9747 Gm9794 Gnb4 Gngt2 Gpr4 Grap Gstm2 H1f0 H2-M3 Hdgfl3 Hic1 Hif3a Hip1 Hoxb6 Hp Hr
Ikbip Il16 Il2rg Impact Inka1 Inpp5d Itga5 Jag1 Kcne3 Kctd17 Kif26a Klf2 Klf4 Krt17 Krt5 Larp6 Lgi2 Lgmn Lims2 Lmo2 Lpar6 Lrp3 Lrrc32 Ly6k Maf
Mark1 Mctp1 Mecom Mest Mgll Mical1 Mxra7 Ndn Nid2 Nova2 Npr1 Nr5a2 Oplah Id3 Orm2 Padi3 Papss2 Parvb Pbp2 Pcdh7 Pcdhb16 Pecam1 Pheta2 Plpp3 Plvap
Plxna2 Plxnd1 Prdm5 Prss23 Ptger2 Ptgir Ptprb Ptprm Tns1 Ramp2 Rapgef4 Rasa3 Rasa4 Rasip1 Rassf9 Renbp Ret Rftn1 Rgl1 Ripk3 Ror2 Rps4l Runx1 S1pr1 Scarf1
Scarf2 Selenop Sema6b Sh2d3c Sh3tc1 Shc2 Slc12a4 Slc16a3 Slc27a1 Slc41a2 Sncaip Socs3 St3gal6 St6galnac3 St8sia4 Stac Stk38l Tceal8 Tcf4 Tek Tenm3 Tfpi Tll1 Tmem132e Tmem252
Tmem278 Tnfrsf26 Tnip1 Togaram2 Tram2 Trdc Trim35 Trp63 Tshz2 Tshz3 Tspan18 Twist1 Uchl1 Ugt1a6a Ugt1a6b Vash2 Vim Vwf Xlr3a Ypel2 Ypel3 Zbtb47 Zeb1 Zfp239 Zfp57

Gene list: Elp3 Trna Ires-Dependent Sustain GSE85810 1
Study: GSE85810
